# LJP005 HS578T 3H-radicicol-1.11

Organism: Homo sapiens
Source: Enrichr library LINCS L1000 Chem Pert
Set type: genes differentially expressed after treatment with a drug or compound
Resource: https://clue.io/

Up-regulated or higher (41):
- IGL (immunoglobulin lambda locus)
- BAG3 (BAG cochaperone 3)
- PTGER4 (prostaglandin E receptor 4)
- CXCL13 (C-X-C motif chemokine ligand 13)
- MMP12 (matrix metallopeptidase 12)
- DNAJB1 (DnaJ heat shock protein family (Hsp40) member B1)
- PPBP (pro-platelet basic protein)
- JMJD6 (jumonji domain containing 6, arginine demethylase and lysine hydroxylase)
- PIR (pirin)
- HSPH1 (heat shock protein family H (Hsp110) member 1)
- AQP3 (aquaporin 3 (Gill blood group))
- DNAJA1 (DnaJ heat shock protein family (Hsp40) member A1)
- CASP7 (caspase 7)
- PTGS2 (prostaglandin-endoperoxide synthase 2)
- IGKC (immunoglobulin kappa constant)
- ATP6V0E2 (ATPase H+ transporting V0 subunit e2)
- RARRES1 (retinoic acid receptor responder 1)
- HSPD1 (heat shock protein family D (Hsp60) member 1)
- LYZ (lysozyme)
- DDIT4 (DNA damage inducible transcript 4)
- HMOX1 (heme oxygenase 1)
- HMGCS1 (3-hydroxy-3-methylglutaryl-CoA synthase 1)
- VCAM1 (vascular cell adhesion molecule 1)
- HSPA8 (heat shock protein family A (Hsp70) member 8)
- MMP7 (matrix metallopeptidase 7)
- HSPE1 (heat shock protein family E (Hsp10) member 1)
- HSPA6 (heat shock protein family A (Hsp70) member 6)
- SAT1 (spermidine/spermine N1-acetyltransferase 1)
- HSPA2 (heat shock protein family A (Hsp70) member 2)
- GJA1 (gap junction protein alpha 1)
- DNAJB2 (DnaJ heat shock protein family (Hsp40) member B2)
- SLC7A11 (solute carrier family 7 member 11)
- MLLT11 (MLLT11 transcription factor 7 cofactor)
- CACYBP (calcyclin binding protein)
- TRD (T cell receptor delta locus)
- RGS1 (regulator of G protein signaling 1)
- EYA2 (EYA transcriptional coactivator and phosphatase 2)
- HSPA1A (heat shock protein family A (Hsp70) member 1A)
- CLU (clusterin)
- NEFM (neurofilament medium chain)
- RGS2 (regulator of G protein signaling 2)

Down-regulated or lower (36):
DPT, TF, IER3, FST, MGP, CASP10, AREG, PCNA, ARG1, SRPX, THBS2, EREG, OXTR, RHOBTB3, DPP4, RRAS2, TIPARP, EDN1, HOXA5, OAS3, MGLL, FOSL1, PDGFC, AZGP1, UGCG,
IFIT1, WASF3, CREB1, WWTR1, KRT23, CCND2, MFAP5, FBN1, VCAN, KHDRBS3, BACH2
